Organism: Homo sapiens
Source: Enrichr library LINCS L1000 Chem Pert Consensus Sigs
Set type: genes differentially expressed after treatment with a drug or compound
Resource: https://maayanlab.cloud/sigcom-lincs/#/Download

Up-regulated or higher (248):
AASDHPPT, ABAT, ACADM, ACAT1, ACAT2, ADAM19, ADGRL2, ADK, AEBP1, AGO2, AIMP1, AKAP12, ANK2, ANKRD46, ANOS1, APIP, AQP1, AQP4, ARHGAP15, ARHGDIB, ARHGEF40, ARMCX1, ARPP19, ASCL1, ATAD2,
ATP6V1D, AZIN1, BBOX1, BEX3, BEX4, BGN, CA2, CAB39, CCNE2, CCT2, CD1A, CD1E, CD200, CD58, CD9, CDC27, CDC42, CDC7, CDH1, CEMIP, CFDP1, CHI3L1, CHL1, CHN2, CHORDC1,
CHPT1, CLEC11A, CLIC5, CLNS1A, COL4A3, COMMD8, COX7B, CPQ, CPVL, CRABP1, CRYZ, CXCL12, CXCL14, DCP2, DENND1B, DLK1, DNAJB9, DOK5, DPY19L4, DYRK3, EAPP, ELOC, EMX2, ENTPD1, EXOC5,
FABP1, FABP5, FABP7, FAM107A, FGF1, FKBP3, FRY, FTO, FZD6, GAB2, GAS1, GEMIN2, GGCT, GGH, GMFB, GMFG, GNA15, GNAQ, GNAS, GOLT1B, GPX7, GRB7, GSTO1, GTPBP8, HAPLN1,
HBB, HCLS1, HEY1, HOXA5, HOXB2, HSPA8, HSPH1, HTATIP2, IGFBP2, IKZF1, IL1RAP, IL33R, IRF4, ITM2C, KCNJ2, KCTD12, KHDRBS3, KIF14, KRT7, LACTB2, LAMP5, LAPTM5, LMNB1, LMO2, LPAR1,
LSM5, LTF, MAB21L2, MAGEA12, MAL, MAT2B, MCTS1, MMP16, MOB4, MRE11, MRPL13, MRPL39, MRPS16, MT1E, MT1HL1, MYB, MYH10, NAP1L2, NAT1, NFASC, NMI, NOLC1, NPAT, NREP, NUDT21,
OSBPL11, PAK1, PCP4, PDCD10, PEG3, PFDN4, PIGK, PKIA, PLAT, PLGRKT, PLIN2, PLPBP, PLSCR4, PMP2, PNMA8A, POLE2, POSTN, PPIF, PRIM1, PSIP1, PSMA3, PSMA6, PTBP3, PTGES3, PTGIS,
PTPRD, PTPRE, PTPRN2, PTPRZ1, PTX3, PUF60, QKI, RAG1, RAPGEF5, RBP1, RCAN1, RCN2, RGS4, RIDA, RMDN1, RMI1, RNASE6, RPA3, RPRD1A, SARAF, SATB2, SCGB1A1, SCRG1, SDHD, SELENOP,
SELENOW, SELL, SERPINI1, SFTPB, SLC26A2, SLC26A3, SLC35A5, SLC43A3, SLIT1, SMAD2, SMCO4, SNX10, SORL1, SP110, SPTSSA, SRGN, SSR1, STAU2, THAP11, THBS2, TIMM22, TIMP3, TMEM176A, TMEM176B, TMEM33,
TMEM38B, TMEM50B, TMT1A, TMX1, TOB1, TPK1, TSC22D1, TSNAX, TTC1, TTC27, TUBB2B, TXNDC9, TYRP1, UBE2V2, UBE2W, VBP1, VRK1, ZBED2, ZFHX4, ZFP36L2, ZFPM2, ZNF423, ZSCAN18

Down-regulated or lower (249):
PGAM1, PI3, TNS3, RBP4, QPCT, DXO, DSP, RRAS, GPX4, CAV2, MMP12, SPTBN1, STAP1, P4HB, RBPMS, MUC1, MYBL1, EIF3B, AZGP1, TGM2, NARF, PERP, OLFML2A, OGDH, PLXNB2,
PSCA, MAP2K2, COL15A1, PIEZO1, TMEM134, ERMP1, VNN1, CTSB, NCK2, AGR2, S100A7, CIDEC, PLIN1, FBLN1, TKTL1, MICALL1, CDC25B, FIS1, PDE4DIP, LYN, SLCO4A1, CDK5RAP3, TPSAB1, CEACAM1, DLX5,
COL7A1, AKR1B10, G0S2, BIRC3, KYNU, EPS8L2, S100A9, SH3BP4, FASN, PIN1, STC1, SEMA3C, MET, TBC1D9, SUN1, PMEPA1, SFN, ENAH, DRAM1, JAK1, PXN, TSPAN8, ERAP2, TNFAIP2, CTSA,
CXCL5, CEBPB, AHNAK, GNA11, CNN1, LHFPL2, CRISP3, CASP10, RRAGA, CRYBG1, TPM2, MICALL2, VLDLR, VCL, PLK2, ITGB1, TUFT1, PYGB, MMP7, KRT16, FLNA, MICAL1, NR3C1, HIP1R, INSM1,
FAM50A, SULT1C2, KLRK1, CHAC1, RARRES1, AKR1C1, CD44, APOD, ACTN4, ITPR3, TGFB1, ABHD17A, ATP9A, LCN2, CYP1B1, BCR, EML3, TSPAN4, PLSCR3, TPSB2, CCL8, SPINK1, PLTP, TFF1, COL6A2,
ACTG2, IL18, TXNRD1, ADIPOQ, IRAK1, KANK1, OSR2, RGS13, EIF5A, PGRMC2, CHRDL1, CAPN2, S100A2, CAV1, SFRP1, KRT17, RABAC1, PTGER2, CDA, NKG7, SEL1L3, ZKSCAN1, SERPINB3, DPM3, TMEM120B,
MMP1, GADD45A, TRPM4, TPD52, TGFBI, TSPAN13, GZMA, GLS, KANK2, S100P, REG3A, LSR, TRAF5, AKR1C2, PFKP, HOOK2, SLC25A1, REG1A, SERPINB4, SERPINB6, TNFSF10, SCD, FGF13, SLC7A5, UAP1,
MTCL1, MLPH, AMIGO2, COPA, GNG11, OSBPL10, DDX42, OXSR1, EPS8, ALDH1A1, IFI30, CST4, AKR1B1, ZNF91, ALDH2, RELB, TRIM16, CLGN, CDCP1, SERPINB2, KCNN4, SLC37A4, NPC1, TMEM158, WFDC1,
SLPI, MYH11, SLC6A14, PILRB, MIOS, ID1, MXRA7, GNLY, EPHX1, PDXDC1, MGAT4B, MGLL, CARD10, CEACAM6, AKR1C3, PPP1R1A, ACLY, GMPR, TAPBP, RRBP1, SPON2, SLC75A1, BIK, RND3, ECM1,
NPIPA1, GABBR1, PFKFB3, CLEC2B, FUT9, C1S, BCL3, COG7, SOD2, EGR1, CLIC3, P4HTM, OLFM4, PPL, SRC, PDZK1IP1, TGFA, MBOAT7, ZC3H12A, KRT6A, SAT1, CFB, SLC7A1, ELF3

Gene list: Teneligliptin
